Gene set: CPC016 NPC 24H-ag 957-10.0
Species: Homo sapiens
Database: Enrichr library LINCS L1000 Chem Pert
Set type: genes differentially expressed after treatment with a drug or compound
Resource: https://clue.io/

Up-regulated or higher (136):
- AAGAB (alpha and gamma adaptin binding protein)
- ABCC6 (ATP binding cassette subfamily C member 6)
- ABCC8 (ATP binding cassette subfamily C member 8)
- ACD (ACD shelterin complex subunit and telomerase recruitment factor)
- ADCYAP1 (adenylate cyclase activating polypeptide 1)
- AHCYL2 (adenosylhomocysteinase like 2)
- AKAP13 (A-kinase anchoring protein 13)
- ANAPC5 (anaphase promoting complex subunit 5)
- AOC2 (amine oxidase copper containing 2)
- AOX1 (aldehyde oxidase 1)
- APOOL (apolipoprotein O like)
- ARHGAP19 (Rho GTPase activating protein 19)
- ARHGAP35 (Rho GTPase activating protein 35)
- ARHGEF3 (Rho guanine nucleotide exchange factor 3)
- ASB4 (ankyrin repeat and SOCS box containing 4)
- ASRGL1 (asparaginase and isoaspartyl peptidase 1)
- BRD3OS (BRD3 opposite strand)
- BTF3P11 (basic transcription factor 3 pseudogene 11)
- CALHM2 (calcium homeostasis modulator family member 2)
- CBLL1 (Cbl proto-oncogene like 1)
- CCDC144A (coiled-coil domain containing 144A)
- CCND2 (cyclin D2)
- CD163 (CD163 molecule)
- CD4 (CD4 molecule)
- CDC40 (cell division cycle 40)
- CDK8 (cyclin dependent kinase 8)
- CEP104 (centrosomal protein 104)
- CEP97 (centrosomal protein 97)
- CFH (complement factor H)
- CLCNKB (chloride voltage-gated channel Kb)
- CTF1 (cardiotrophin 1)
- CTNNAL1 (catenin alpha like 1)
- CTRB2 (chymotrypsinogen B2)
- CTSE (cathepsin E)
- CTSL (cathepsin L)
- CXCR5 (C-X-C motif chemokine receptor 5)
- DDX31 (DEAD-box helicase 31)
- DICER1 (dicer 1, ribonuclease III)
- DPM2 (dolichyl-phosphate mannosyltransferase subunit 2, regulatory)
- DR1 (down-regulator of transcription 1)
- DTL (denticleless E3 ubiquitin protein ligase adapter)
- DTNA (dystrobrevin alpha)
- EIF3K (eukaryotic translation initiation factor 3 subunit K)
- ELF5 (E74 like ETS transcription factor 5)
- ESR1 (estrogen receptor 1)
- GAPDH (glyceraldehyde-3-phosphate dehydrogenase)
- GNL3L (G protein nucleolar 3 like)
- GSAP (gamma-secretase activating protein)
- GYS1 (glycogen synthase 1)
- H2BC8 (H2B clustered histone 8)
- HAVCR1 (hepatitis A virus cellular receptor 1)
- HMGA2 (high mobility group AT-hook 2)
- HNF4G (hepatocyte nuclear factor 4 gamma)
- HSP90B1 (heat shock protein 90 beta family member 1)
- HUS1 (HUS1 checkpoint clamp component)
- IGHM (immunoglobulin heavy constant mu)
- IGKC (immunoglobulin kappa constant)
- IKZF1 (IKAROS family zinc finger 1)
- IL16 (interleukin 16)
- INF2 (inverted formin 2)
- JPT2 (Jupiter microtubule associated homolog 2)
- KCNJ12 (potassium inwardly rectifying channel subfamily J member 12)
- KCNK5 (potassium two pore domain channel subfamily K member 5)
- KCNMA1 (potassium calcium-activated channel subfamily M alpha 1)
- KLHL22 (kelch like family member 22)
- KLHL9 (kelch like family member 9)
- LAP3 (leucine aminopeptidase 3)
- LMO4 (LIM domain only 4)
- LOC100508797
- LOXL2 (lysyl oxidase like 2)
- MAP2K2 (mitogen-activated protein kinase kinase 2)
- MDN1 (midasin AAA ATPase 1)
- MEIS3P1 (Meis homeobox 3 pseudogene 1)
- MTMR7 (myotubularin related protein 7)
- NASP (nuclear autoantigenic sperm protein)
- NBR1 (NBR1 autophagy cargo receptor)
- NCR3 (natural cytotoxicity triggering receptor 3)
- NEU2 (neuraminidase 2)
- NFIB (nuclear factor I B)
- NPEPL1 (aminopeptidase like 1)
- NPRL3 (NPR3 like, GATOR1 complex subunit)
- NQO2 (N-ribosyldihydronicotinamide:quinone dehydrogenase 2)
- NR0B1 (nuclear receptor subfamily 0 group B member 1)
- NR0B2 (nuclear receptor subfamily 0 group B member 2)
- NR4A2 (nuclear receptor subfamily 4 group A member 2)
- NRG1 (neuregulin 1)
- NRTN (neurturin)
- NUDT21 (nudix hydrolase 21)
- OGFRL1 (opioid growth factor receptor like 1)
- P4HA2 (prolyl 4-hydroxylase subunit alpha 2)
- PIP (prolactin induced protein)
- PLSCR2 (phospholipid scramblase 2)
- PLXDC1 (plexin domain containing 1)
- PLXNB1 (plexin B1)
- PLXNB2 (plexin B2)
- PMAIP1 (phorbol-12-myristate-13-acetate-induced protein 1)
- PNP (purine nucleoside phosphorylase)
- PODXL (podocalyxin like)
- POLR3F (RNA polymerase III subunit F)
- PPP1R14B (protein phosphatase 1 regulatory inhibitor subunit 14B)
- PPP2R3C (protein phosphatase 2 regulatory subunit B''gamma)
- PPP2R5D (protein phosphatase 2 regulatory subunit B'delta)
- PTK2B (protein tyrosine kinase 2 beta)
- PTMA (prothymosin alpha)
- PTPN21 (protein tyrosine phosphatase non-receptor type 21)
- QKI (QKI, KH domain containing RNA binding)
- RBMS1 (RNA binding motif single stranded interacting protein 1)
- RBPMS (RNA binding protein, mRNA processing factor)
- RFPL2 (ret finger protein like 2)
- RFX1 (regulatory factor X1)
- RIMS2 (regulating synaptic membrane exocytosis 2)
- RNASEH2A (ribonuclease H2 subunit A)
- RREB1 (ras responsive element binding protein 1)
- SCCPDH (saccharopine dehydrogenase (putative))
- SLC27A3 (solute carrier family 27 member 3)
- SLC29A1 (solute carrier family 29 member 1 (Augustine blood group))
- SLC30A10 (solute carrier family 30 member 10)
- SLC38A7 (solute carrier family 38 member 7)
- SMC1A (structural maintenance of chromosomes 1A)
- SPINK2 (serine peptidase inhibitor Kazal type 2)
- SQLE (squalene epoxidase)
- SRC (SRC proto-oncogene, non-receptor tyrosine kinase)
- SRPK3 (SRSF protein kinase 3)
- TAF11 (TATA-box binding protein associated factor 11)
- TBC1D1 (TBC1 domain family member 1)
- TBC1D9B (TBC1 domain family member 9B)
- TCP10L3 (t-complex 10 like 3 (pseudogene))
- TCTN1 (tectonic family member 1)
- TDRD3 (tudor domain containing 3)
- TJAP1 (tight junction associated protein 1)
- TMPRSS3 (transmembrane serine protease 3)
- TNFRSF11B (TNF receptor superfamily member 11b)
- TNPO2 (transportin 2)
- UBQLN2 (ubiquilin 2)
- WSB1 (WD repeat and SOCS box containing 1)
- XK (X-linked Kx blood group antigen, Kell and VPS13A binding protein)

Down-regulated or lower (131):
STK25, COL16A1, ELP5, GGA1, OXSM, BCAM, BMP1, DHRS2, GHRHR, KHDC4, ST3GAL6, LINC00588, ASGR2, ECPAS, RARB, KIFBP, BIRC2, NR2F6, ID4, CCDC33, NRIP1, ZNF83, GAPVD1, CALB2, CD27,
CAPRIN2, NPBWR2, CAPRIN1, HSPG2, ABCF3, STAMBP, ARHGAP33, IDH2, ESS2, NOP14-AS1, CNPY2, EPX, ADAM28, CHST5, DIAPH1, PLEKHH3, IKBKE, DCUN1D4, ZNF862, AKT1, PMP22, CRYBB2P1, CFLAR, CYP1A1, COL11A1,
KCNA6, NGRN, GFRA2, ERBB2, DKFZP547G183, LINC00574, PUF60, PRKACA, BTBD7, ARHGAP25, CIAO1, EPAS1, COCH, ITGB3, DEPDC5, FOS, LSR, ADGRB3, PDLIM1, ICMT, CLSTN1, GINS2, CCNA1, APRT, CASP3,
CCND2, EID1, CCDC40, HTRA2, FAM162A, PHC1, PPID, CLINT1, ERG, CALU, CEP83, BTC, EMP1, CSPG4, DYNC2LI1, EGR4, BCAT1, CSTF1, ATP5MG, ILRUN, ARF1, ECE2, COL14A1, KIAA0319L, APOC4,
TOP2A, CALM3, ADCY2, CIB2, CEBPE, SPAG7, COPB2, ABCC3, BAIAP2L2, CASP2, NTRK2, CD59, HBB, LMF2, H1-6, PMPCA, EPS8, APPBP2, ASPH, CADM4, ZNF821, BLCAP, VPS28, CDKN2D, CTNND1,
COL10A1, GCAT, PNLIPRP2, ARTN, RADX, RAB27A
